KLHDC8B
Homo sapiens, Harmonizome dataset CM4AI KOLF21J CRISPRi Gene Perturbation Atlas

kelch domain containing 8B. This gene encodes a protein which forms a distinct beta-propeller protein structure of kelch domains allowing for protein-protein interactions. Mutations in this gene have been associated with Hodgkin lymphoma. [provided by RefSeq, Sep 2010] (NCBI Entrez Gene Database, 200942)

Set type: gene perturbation
Association: gene-gene perturbation associations by differential expression of gene A following perturbation of gene B
Measurement: gene expression by RNA-seq

Increased expression (209):
HLX, TGM6, MOGAT3, ANKRD2, REEP1, PROZ, APBB1IP, GPR37L1, LAMP3, RERGL, SPMAP2L, STMND1, ATP13A4, TMPRSS11F, MYORG, PADI4, TRHR, BCL2A1, SYT5, CIMIP2A, RHOJ, CBLIF, H3C13, GPR179, FGF7,
RBP4, ASB10, LYVE1, SLC22A13, CLEC19A, PANO1, MT1HL1, TDO2, PDYN, TMEM176A, ANKRD22, CELF3, SP6, TLX3, ALPK2, B3GNT8, RNASE6, KRT72, IL2RA, SCIN, NT5M, S100A5, TAS2R19, LCN12, TAS2R13,
RFPL3, SPDEF, CD19, SCN2B, ZNF503, C1QTNF9B, MYZAP, AVPR1A, ALDOB, DEFB108B, EIF2S3B, SQOR, VSIR, H3-5, CCN3, TMEM271, ACOD1, CABCOCO1, IHO1, CPNE8-AS1, SPDYE14, CIMIP7, TRIM31, MYEOV, MS4A5,
SLC6A2, NCALD, CD5, SLC6A19, TMPRSS11A, HBA2, LIPF, TMEM229A, NKX2-5, GGT5, NXPE1, SIM2, EXOC3L1, FOXI2, ATP2B3, PCK1, LRRC73, OR56B2, GAL3ST2, C11orf16, C5AR2, SPATA3, TRIM50, C2CD4B, TECRL,
LMOD2, CMPK2, MT3, COX7B2, TMEM86A, TPSB2, PRM3, KLHL41, A3GALT2, OR56A4, KCNC2, CYBB, S100A12, CPSF4L, CYP2A6, ANKRD62, IL12B, ECM1, CDHR5, ISL2, ZCCHC12, C8orf89, BPIFC, PADI1, SOSTDC1,
CTRB1, QRFP, RAB7B, ADIPOR2, PHGR1, MRGPRX3, PRG2, CD33, PIP, EPHA3, EDN3, TRPM8, COL6A5, TBX1, ZBED6, CD8B, GALNT15, PTCRA, TG, SYTL4, CCDC166, SLC34A3, KRTAP1-5, PRB2, ARHGAP30,
ACOT2, CLTCL1, RGS8, KPNA7, ATP5PO, SPDYE2B, TRAK2, CAMK2A, ALOX12, AATF, ASTN2, ADISSP, STK31, KIAA0930, PLPPR1, TRA2B, OTUB1, GABBR1, FASTKD1, SYNGR2, POLI, KARS1, TSPAN7, CCDC78, PCDH20,
PLA2G10, NELL1, C4orf50, BOLL, HES4, HSPB6, NDUFB7, C11orf42, ESR1, FAM120A, IFNAR1, R3HCC1L, TUBB1, PTPRQ, B2M, SNTG2, STK32C, TCAIM, ATOX1, MT1M, RDH11, ABCA13, MYL7, RWDD3, C21orf58,
GTF3A, TGFBR2, BCAS4, PSME2, ODAD2, LZTS1, NEDD1, BMAL1, KEL

Decreased expression (98):
ZNF624, FAM167B, SLC2A2, SERPINA5, MAMLD1, TREH, IL2RB, ARHGDIG, MINDY4B, TNR, NLRC3, SLFN11, CCDC152, AQP1, BBS5, IL5RA, OXCT2, GOLGA6L10, SH2D7, KCNA5, GLUD2, NAT2, ZEB2, OR52A5, ACKR3,
DUXB, AMN, SPMIP9, ZNF843, ALX4, ATP6V1G2, RPL3L, ABCB5, ZNF446, CYSRT1, TRIM65, TSPAN2, GAA, JAG2, BNIP1, MAP2, PPP6R3, PDGFB, RFFL, ZNF675, AVPI1, TWSG1, IMMT, FAM91A1, MMP15,
SHLD3, CCDC158, TNFAIP3, LRRC10B, F11, CCNL2, TCIRG1, NRTN, CDADC1, WDR11, TGM2, ITPRID1, TST, KLK13, DOCK2, TTC39A, SERF1B, PON2, GLRA1, LRRC55, TMEM175, ASXL2, SPOCK3, PDCD11, SC5D,
MATR3, EWSR1, MSL1, MANEA, FAXC, RBM28, ANKRD39, FGF18, FUCA2, EHD2, SETD1A, MED15, TRANK1, TSR2, FAM149B1, SCUBE3, INA, CCNB1, CCNT2, CDH26, SLC2A6, PSMB4, ST8SIA3
